Organism: Homo sapiens
Source: Enrichr library Drug Perturbations from GEO
Set type: genes differentially expressed after treatment with a drug or compound
Resource: http://www.ncbi.nlm.nih.gov/geo/

Up-regulated or higher (334):
ABHD2, ACSL1, AGT, AHCY, AHSG, APOA1, APOA2, APOC1, APOC2, APOC3, APOH, AQP3, AQP9, ARCN1, ARL8B, ASCC3, ASXL2, ATF3, ATP1B1, ATP5MC3, ATP5PF, ATP6V1B2, AZGP1, BAAT, BIRC2,
BLCAP, BRD2, BTG1, C11ORF48, C1QBP, C1R, C1S, C3, CAP1, CAPNS1, CCL20, CD63, CDC50A, CDKN1A, CEBPB, CES1, CKAP4, CNBP, COA7, COX4I1, COX5A, COX6C, COX7C, CPB2, CSTB,
CTSL, CXADR, CYC1, CYP1A1, CYP1A2, CYP3A5, DAD1, DBI, DDB2, DDX21, DIP2A, DLST, DNAJA2, DNAJC3, DPH5, DRG1, DSP, DUSP1, EEF1D, EEF2, EIF1, EIF1B, EIF3A, EIF3D, EIF3E,
EIF3G, ELF1, ELOC, EPHX1, EPS8, ERH, ESF1, F2, F5, FAM120A, FAS, FAT1, FGG, FGL1, FNDC3B, FZD5, GADD45A, GARS1, GBP2, GC, GCLM, GDF15, GEM, GLRX2, GLUL,
GNAI1, GNG5, GPX1, GRINA, GSK3B, GTF2A2, H1-0, H3-3B, H3P6, H4C3, HERPUD1, HEXB, HLA-F, HMOX1, HNRNPH1, HNRNPH3, HNRNPK, HPX, HSPA1A, HSPA1B, IER5, IGFBP1, IL18, IL6R, ISCU,
ITCH, ITM2B, JUN, KCMF1, KIF5B, KLF6, KRT10, LAMTOR3, LASP1, LDLRAP1, LGALS3, LOC100505584, LOC100507328, LOC101929073, LOC728825, LPIN2, LRRFIP1, LUC7L3, MAIP1, MAP1LC3B, MAP2K3, MAPK6, MATR3, MCL1, MKNK2,
MRPL3, MRPL33, MRPL39, MRPS22, MT1E, MT1F, MT1G, MT1H, MT1HL1, MT1M, MT1X, MT2A, MT4, MTDH, MYL12A, NAA15, NBPF20, NCKAP1, NDUFA1, NDUFB1, NDUFB4, NDUFB6, NDUFC1, NDUFC2, NDUFS2,
NDUFS5, NFE2L2, NFIL3, NFKBIA, NINJ1, NME1, NOC3L, NPM1, NR0B2, NRBP1, NSA2, NUCLEOLIN, PABPC3, PACSIN2, PAK1IP1, PALM2AKAP2, PARK7, PARL, PDCD6IP, PERP, PFDN2, PLA2G2A, PLEKHA1, PLEKHA5, PLIN2,
PLK2, PLPP3, POU5F1B, PPIG, PPP2CB, PPP2R5E, PSMC4, PTP4A1, PTRH2, QDPR, RAB1A, RAB32, RAB5IF, RAB6C, RAB9A, RABGGTB, RALA, RAP1B, RBM47, RETSAT, RIOK3, RND3, RNF103, RNF11, RPF1,
RPL13AP6, RPL14, RPL17, RPL18, RPL19, RPL21, RPL26, RPL27, RPL30, RPL32, RPL35A, RPL36, RPL36A, RPL37, RPL39, RPL6, RPLP1, RPN2, RPS15A, RPS19, RPS24, RPS25, RPS27, RPS27L, RPS29,
RPS3, RPS8, RPSA, RRAGC, RTN4, SAA2, SAA4, SEC31A, SEC61G, SEC62, SEPHS2, SERF2, SERPINC1, SERPINE1, SERPING1, SETP4, SF1, SLC25A5, SLC30A1, SLC31A2, SLC39A7, SLC3A2, SLIRP, SNRPD3, SNRPG,
SOD1, SOWAHC, SPSB1, SPTSSA, SQSTM1, SRP19, SRSF11, STBD1, STK24, STOM, STRAP, SUCLG1, SUCLG2, SULT2A1, TAF1D, TAF7, TBCA, TCEAL9, TDO2, TENT5A, TES, TF, TIGAR, TIMM8B, TKT,
TM2D3, TMA7, TMEM14B, TMEM176A, TMEM176B, TNFAIP3, TNFRSF12A, TNPO1, TOMM7, TOP1, TRAPPC8, TRIAP1, TRIB1, TRIM22, TSC22D1, TUFT1, TXNL1, TYMS, UBE2E1, UBQLN2, UGT1A4, UQCR10, UQCRB, UQCRFS1, VAPA,
WASHC2C, WASHC4, WDR45B, XRCC6, YWHAE, YY1, ZC3H15, ZMAT3, ZSWIM8-AS1

Down-regulated or lower (266):
PRDX1, CIB1, RPL4, INHBE, PPP4C, IGFBP3, TMEM45A, TMED5, HSPB1, CIAO2B, RPS18, ACAT1, PSAT1, MGST3, TUBB3, DAZAP2, PTPRO, SLC25A4, CALR, ITGA5, FSTL1, PSMA3, TMSB4X, ANGPTL3, ACTBP9,
EEF1G, EIF2S2, CYB5R3, UQCRQ, RPS2, GSTK1, EDF1, CDIPT, NCOA4, RPL41, FAU, CXCL8, BNIP3, BIRC3, EIF5, ARPC5, LONP1, RPS4X, AADAC, ACTG1, CCN2, RPS5, TPT1, NBPF10, APCS,
MYL12B, UBE2D3, SELENOT, RPS20, RPL10A, KRT8, PARP12, DSTN, SDHA, AKR1C1, AKR1B10, ENO1, CAV1, TAX1BP3, TGFBI, GATM, LAPTM4A, PLOD2, FADS3, CD151, RPL23A, LGALS1, SLC27A2, CNDP2, ALDH1A1,
S100A10, MSN, KRTAP5-8, FTL, ACTN1, DNAJB1, OXA1L, AKAP12, RBP4, GDI2, IMP4, HPD, CRP, IFITM2, CALCOCO1, TMSB10, AKR1C2, RPL29, FDPS, CSRP1, HSPA5, CCT5, PSMB1, ACTR3, PLS3,
TSPAN6, GLI2, NONO, MORF4L2, EIF4A2, RPL12, TGM2, RFTN1, STARD7, ORM1, ACTB, HNRNPA1P10, COX6A1, RNF187, TUBA1C, VNN1, RPL9, GLO1, SEC61A1, GTF3A, CLU, ATP5ME, IER3, SLC1A1, TMEM258,
MIF, HMGN2, CXCL2, RPLP0P6, PLP2, UGP2, YBX1, SNRPB, LDHA, FLNA, TST, EEF1A1, ANXA2, HSP90AA1, AKR1C3, GOT1, NDUFV2, MPC2, PDLIM1, NBPF14, FUCA1, PPIA, PTGES3, ECHS1, IDI1,
RPS9, HNRNPC, TUBB4B, RPLP2, GFUS, TSPAN4, MTHFS, DCTPP1, SLC25A3, HNRNPA1, RPL3, HINT1, WDR1, PPP2R1A, CORO1C, TALDO1, TAGLN, TMEM147, MSRB1, TRAM1, IFITM3, C6orf62, CNIH1, SLC25A6, SFN,
ALDH2, ALDOA, HPR, ID2, SLC38A2, POLR2J, PSMD14, YWHAZ, BST2, ATF4, IDH1, PSMD2, RPS11, HSPA8, TUBA1B, UQCRH, MIR21, FDFT1, UBC, CHCHD2, PYGB, HSPD1, FTH1, B2M, TOMM20,
PSMA1, CRYZ, PSMB6, YWHAQ, ASS1, EIF4EBP1, NNMT, FN1, ATP5MC1, TPM1, DSTNP2, TNFAIP1, NME1-NME2, RPL8, FTH1P5, ECHDC3, HSP90AB1, UBD, SHMT2, TM4SF4, ACOT2, RAN, MMADHC, OAZ1, RPL13A,
TM4SF1, MGLL, CCT4, C4BPA, UCHL3, HLA-C, RPLP0, TUBB, SNX3, GBE1, CCT3, GNB1, SIGMAR1, CCL2, NPPB, AOX1, ID1, CALCOCO2, GLRX, TUBA4A, HADHB, XBP1, PDIA6, MIR1244-3, ACADVL,
HSPE1, ACAA2, SRSF5, CCN1, FLNB, DAP, ACP2, CD9, HEBP1, TXNRD1, MZT2B, PSMA5, TFRC, KRT18, FGB, ANGPTL4

Gene set: gatifloxacin 5379 human GSE9166 sample 2626
Study: GSE9166
